# GSE151090 5 V 3 VERTEPORFIN HUMAN

Organism: Homo sapiens
Source: Enrichr library RummaGEO DrugPerturbations 2025
Set type: genes differentially expressed after treatment with a drug or compound
Resource: https://rummageo.com/

Up-regulated or higher (840):
CYSTM1 CELA2A TMEM126A MYNN SLK LARP1B NTAN1 ABL2 HNRNPH3 DUSP12 BACH2 YPEL2 SBK3 SMCR8 RPL36AL UFM1 FEM1C FOLR3 MOB2 WIPF2 PHF23 KCP PDE12 TMBIM1 TPD52L2
CMC4 RAB3IL1 TFB2M CNST ATXN1L MAGOHB NAA50 PAIP2 ATP6V1B2 NKIRAS1 NIP7 KMT2B COPS2 RALA SOX8 DDA1 IP6K2 RBM48 GET4 IRS2 RPS15 CSRNP1 GOSR2 EEF2 TCEAL7
BOD1 COA3 CCT5 ERVK3-1 WASHC2C UPF3B LYSET ZSCAN5A NEFM CPLX4 NUBP2 KBTBD8 NHEJ1 PLEKHO1 EIF1 DDX5 ZBTB43 WDR83OS CSNK2A2 RAB37 ARID4B LAMTOR5 UBC EIF2A ZMYM5
ILRUN FKBP4 GON7 CRTC2 DNAJC7 WAPL HMGA1 SEC14L1 HSPH1 RPL11 HAPSTR1 CHST8 KRR1 AP5Z1 SBDS PPP1R15B LACTB CWC25 CDKL3 FAU ARF1 CDC34 MKNK2 H3-3B YTHDC1
ZNF316 UQCC4 KCMF1 PIGA LAMTOR3 ZNF581 SKP1 NFIL3 FAM133B ZNF335 ING1 RSL1D1 CD79A EN2 LYST HINFP ATP5MK PPM1G NFKBIB SPNS1 RPS6KL1 CHMP1A CPEB4 ANKRD40 ADRM1
RMND5A ZNF207 GLUL RBM22 TRIP12 B3GNT5 SEC24A TRAF6 PSMC1 LRRFIP2 FLCN FRS2 TOMM6 TEX10 CCT3 ZHX1 RPL26 RPL10A HBEGF CCNP KPNA4 PIGL MARCHF5 DYNC1LI1 WIZ
PPM1A PTRH2 MRAS BCL2L2-PABPN1 DYRK3 BCCIP EIF4E WBP2 DDX55 KANSL1 PRKRIP1 UBAP1 PHF24 YWHAE TBX21 SBNO1 HSPD1 NDUFAF4 RPL13A DNAJB4 GTF2F1 RNF115 ILF3 ZBTB21 FBRS
DUSP3 PRPF38B DNAJC2 TAF7 MACO1 ELOC RELB TSLIG1 WASHC2A TCAP SMNDC1 KRABD4 ZNF593 ZC3H15 RABGGTB NAA15 CCSER2 PSMD12 ABCF1 TOMM22 ZNF202 TENT4B FXR1 UBQLN4 ATOSA
FIP1L1 KLF6 IFRD1 RNF111 CCNK ANKS4B SF3B6 YY1AP1 SRSF10 BCL6 LDAF1 WDR20 KIF13A RNF149 RPL38 GSR YBX1 SCML1 GID4 SUPT7L SOD1 GPATCH4 VPS37B NXT1 ACYP2
SMG1 RPL35A HSPA4 CTAG1B RAB7A YRDC EIF3M PTBP3 PSMA2 DAZAP2 SLC8A2 RRAGC NPEPPS TIMM23 SACS DNAJA1 GABARAPL1 SLC25A44 MAPKAPK2 HSF2 FNIP2 AP1AR UBE2F RIOK3 BTN3A3
NIFK MAPK6 ZFP91 TCEAL9 KIN CRYBG2 ZFP36 FAM32A SEC11C USP21 EWSR1 LRRC37B CYTH1 SOST ST13 SRP19 CLCN6 C3orf52 C6orf136 MOAP1 OSER1 CGRRF1 FAM53C ZPR1 GATAD2A
STX3 PSMA6 BAG3 DUSP5 TULP2 PPP6C TBC1D22B GRIN2C EAF1 DMWD NIPBL ZNF84 GDNF DEF8 SARNP TRIM36 AKAP8L ZNF800 NOP10 RNF8 LGALSL SREK1IP1 TUT7 ATP6V0A2 PFDN2
RBBP4 HSP90AB1 SOWAHD PFDN1 SELENOK NMT1 BCL11B DNAJA2 TESK1 TAB2 SPATS2 ITM2C PPID RBBP6 POLR2M GATAD1 HSP90AA1 PSMB2 MOK RNF19B R3HCC1L CDKN1C NRBP1 GTF2H1 ATP6V1D
CCDC116 EIF3G SDE2 PDRG1 OTUD7B TENT2 USP32 DNAI2 STIP1 RFNG RAP1A ATP6V0B NPPC BAMBI PNN TMEM217 POU2F1 SNRPB XIAP PLEKHB2 SNRPA1 ZBTB2 RPL9 RSL24D1 UBXN1
PISD COLEC11 GABPB1 WDR43 MED10 ILF2 SHLD3 AK6 PPP1R10 NUDC NRAS EIF3I NHLRC4 UPP1 PRELID3B EMID1 ATP6V0E1 ZKSCAN5 SENP5 RAB44 DGKE VPS26A HSPA9 RPL14 XDH
PSMB7 SRSF3 AHSA1 PRPF40A REPIN1 GTF2A2 USP36 SYNRG POMP NDUFA6 STX5 SZRD1 TXNL1 NUP153 EIF1B JMJD6 GMNN TRMO RPS14 CREBRF CHKA COX19 RRAD KLHL24 CCDC86
COA6 PTBP2 MCL1 ATP6V1E1 SPHK1 KDM5C HNRNPDL ZNG1E PNO1 SF3B4 RPL37 UTP11 HBA2 CCT4 PNRC2 CACYBP CIAO2B DNAJC8 CHCHD3 JAGN1 ENTPD7 OVGP1 TRMU JMJD1C RIPK2
NEDD9 NEXN PPP1R15A ADCY10 RPS11 PSMC6 DDX56 STX16 UVRAG FYRD1 ZRANB1 GPATCH3 RBM19 RSRP1 KDM6B SNW1 KTI12 TOP1 PCBP1 CRYAB PRRC2C MAP2K7 RBM15 SLC25A21 PPP4R3A
OTUB1 PCNP ZSCAN29 SLC25A38 NGDN RRAGD QRICH2 ARIH2 PSMD6 KBTBD13 MAD2L1BP IRAK2 SCYL3 RHEB SMG7 RNF181 FTL UBE2H MED30 RABGAP1L BCAS2 DDX3X ZNF143 ZBTB10 GADD45B
C17orf67 UBE2L3 RPS27 GSTO1 RPL17-C18orf32 PSMC4 MUL1 NDUFAF2 ATP6V1F RND3 HCCS PLEKHF2 CCT6A CNBP RBM39 RLF SLC4A1AP NACA LSG1 MTPN MAPRE1 ARHGAP10 CCNT2 ARMCX1 ADAP1
PHF5A HSPA8 FUNDC2 USP3 HSPB8 TP53BP2 AATF GAST RBP7 RPS7 USP15 SCYL2 SLC5A5 EML5 ELL KBTBD2 UBQLN1 DAXX TBP PRPF3 UTP4 TTC4 IST1 TWNK TBPL1
GULP1 BYSL ENSA UBE2R2 MRPS30 TBC1D15 ZAR1 GNAI3 CBL DNTTIP2 ANXA5 RPS6KB1 CIMIP2A ATF4 HECA RPS19 SYF2 EIF3A RAB9A DHX34 ZP2 FASTKD5 THAP1 EIF1AX IL31RA
CHD1 CDYL NUFIP1 CHTOP TRMT112 EIF3F TCERG1 EIF3J BAZ1A SRFBP1 IQCB1 C1orf162 MAFA H2AC19 NAA16 RPS29 RRAS2 KRT10 INTS12 SUPT4H1 TFG VTA1 TMEM11 WBP4 RASGEF1B
CNOT4 PCF11 RNASEK ARMCX3 SIRT1 ANKRD30B YOD1 AFTPH SERTAD3 C11orf58 EIF5A2 ARL8B MRPL36 RELT RAB18 GRPEL1 RPL34 TCP1 CCDC59 POLR1D SF1 WAC GNG5 DPH3 MRPL32
CD300LB RPS27L DYM SLAIN2 UBE2D3 CCDC28A HNRNPA3 RBM12 KCNA6 PCGF1 PELI1 RNF6 TAF1A EIF2S1 PTS PPM1D FGFR1OP2 SNRPB2 WTAP RBM34 PSME4 WDR33 SF3B5 DNAJB1 ORMDL1
INTS6 CCNDBP1 INO80B SMURF1 GNPDA1 GPBP1 PHLPP1 NPLOC4 YPEL5 LONP1 DPH2 ETF1 DNAJA4 CHCHD2 CATSPERD NHLH1 TOX4 SLC38A12 TVP23C-CDRT4 RPGR GKAP1 PSMD11 TIMM22 GTPBP4 SLC25A33
MRPS24 CCNC ISY1-RAB43 HUS1B OTUD1 MRM3 SON SNX31 MKLN1 TARDBP SNAP23 BRD4 NXF1 SLC3A2 SEC61B NOP58 ZDHHC18 ANKRD10 GPN1 MAFF EMC6 SNIP1 FBXO30 NAA25 SPAG9
SMIM26 SAT2 RAB8B KHDC4 SFMBT1 RAD23A MSI1 NOP53 CRCP BOLA2B PAFAH1B1 PUF60 CHMP5 H3-5 RASSF1 PI4K2A H2BC12 AKT1S1 SERTAD2 PRP4K NGFR MAFG DCP1A TAX1BP1 RPL37A
TAF1D DDX47 GSPT1 NSMCE2 TXNL4B CDC26 ATP6V0D1 PAN3 ZNF442 ING3 SWT1 POLR3E ZNF622 TMEM217B CLASRP ZFYVE1 RNF11 GNA13 SFSWAP GADD45A ECSIT FUT3 RPS27A ZNF24 HBA1
PCBP2 YTHDF2 ALKBH1 RRN3 RBM25 FYTTD1 RNF4 CDR2L GGA2 ELOF1 DRC11L SUPV3L1 PUM2 YAF2 TSC1 THOC6 IKZF5 VDAC2 PPP2R2A MMADHC OAZ1 MED28 CUL3 PRX GPATCH8
BRMS1L MTMR3 ZHX1-C8orf76 GET3 PABPN1 EOLA2 H1-6 ARID3B RSRC2 GLRX3 TSC22D2 MRNIP NUP58 HDIP1 KLF11 PNLIPRP3 UBE3A TACR1 LARP4 RPF2 PITPNB RGCC ATP6V1C1 MBIP RNF10
RPL36A MAP4K5 RASL11A LRRC8A CYB5R4 CAMTA1 SLC6A8 EIF3E IP6K1 VPS26C TLK2 CDK7 MTERF2 CYLD SUPT5H EGFL7 SLU7 UBE2M GAB2 PPP4R3B RANGRF BAG6 U2SURP C2CD2L MRPS35
LTO1 CCNL1 PELO RNF138 PITHD1 LSM14A TAF13 RNASE7 CLK3 UBB PRDM10 LYSMD3 PSMD14 TBCA CDKN2AIP BRD2 YTHDF3 DPM1 SOCS4 RPL30 POLR3C ASB15 GCNT4 RBM7 DNAH17
HNRNPA2B1 SIRT7 PSMD8 SUMO1 PYY ZNF655 ZNG1C ADNP2 RPS17 SAP18 ZFAND5 GAPVD1 BCL7B COPS7B DERL3

Down-regulated or lower (1046):
LRIG3, MAP2K6, BSG, GALNT10, STIM2, PSRC1, LTBP3, UHRF1, MAT2B, PHLDB1, PDIA5, HTRA1, RAD51AP1, ABCD3, KIF4A, SLC35A2, ZNF578, FBXW2, DPH6, SKA2, PRTFDC1, ACAA2, EXT2, MMAB, LDHD,
POFUT1, PSMB10, FLVCR2, ECT2, CKS1B, TLR3, NUDT15, SCLT1, TMEM47, AGL, RFXANK, CBX3, PCDHGB5, NUBPL, KIFAP3, BARD1, GPR39, GCDH, IKBIP, SHCBP1, POLR1B, DGCR6L, CENPK, TGFBI, HMGB2,
HLA-DPA1, ACADM, PDHB, RECK, VNN2, POMT1, PCYOX1, COQ3, TUBE1, APLP2, UBL4A, IGIP, HYLS1, SLC12A2, SEC23A, JKAMP, ID3, ZWINT, ANAPC4, GANC, TMX3, DPY19L1, ZNF662, SUN2, ACP2,
ADAM10, GLE1, RDH11, DMAC1, NEURL1B, ATPSCKMT, SRSF8, DROSHA, UXT, DAG1, ZNF287, FSCN1, DNAJC14, GLT8D1, CCN2, POMK, TFDP1, PCSK1, DHDDS, TYMS, AK1, SMC1A, OSGEP, STMN1, CDCA8,
RIBC2, VCL, RANBP6, LIMCH1, APOL6, MPHOSPH9, CCDC51, GUSB, CENPW, MTRES1, CKAP5, RAB27A, GTF3C2, DDR2, NEK1, IFT122, DDIAS, NCEH1, IMPACT, TCHP, LRBA, RNF121, SRBD1, VCAN, TIMELESS,
RB1, LRP8, TMEM231, LDLR, PUDP, DOCK1, CHAF1B, TSPAN2, KAT14, FECH, MECR, PRCP, BGN, MYO19, ASNS, C18orf54, LIX1L, ATL3, PMEPA1, ABHD14B, IGFBP3, TBC1D19, HELLS, WBP1, TK1,
CASP2, NAALADL2, AP2M1, VPS16, POGLUT2, ITIH5, HLCS, DSN1, DARS2, RNASEL, KLHL13, DUS2, SPARC, CORIN, MN1, ZFHX4, PCDHGC4, ASH2L, ODF2L, THY1, PLCE1, MCM3, HHAT, KLHL12, CCDC89,
GPT2, P3H2, POLA2, ANAPC5, ARTN, UBA7, RUFY1, ZFP90, NAGA, CCP110, APPL2, ESYT1, USP13, ZNF599, FANCF, RAET1E, XRCC2, HJURP, MYBL2, SLC30A6, DHODH, SDC2, PPP3CA, BPNT1, DERA,
VANGL1, PCDH18, STRADA, TECPR2, CYB5R5, GINS2, NDUFS2, TGOLN2, ACTL6A, CPQ, RAB7B, TACC1, LMNB2, ANXA4, NUDT1, RIOX2, CYREN, CENPI, PLEC, TM4SF1, OMA1, WDR11, KLHL27, BLTP2, SIVA1,
LPAR1, LPCAT4, KIF14, PARP9, DOK1, CENPE, ARHGAP11A, PSIP1, RTL10, NHSL1, SUPT16H, BOLA3, CPSF3, BNC2, KCNT2, PAGR1, GLMN, TRAK2, TM9SF2, AHNAK, SPTLC1, PON2, STK36, FAM162A, BCAT2,
PNKD, DYNC1I2, PRKDC, TLCD3A, MFAP4, CAV2, BACE1, MCM10, PLOD2, CROT, MOV10, VRK1, ZNF595, FSTL1, PBX1, ENTPD5, THBS3, KIFC1, PRMT6, MAGED2, TMEM177, ZIC4, FASN, XPC, GNAI2,
ESYT2, UBAP2L, SASS6, CDCA2, HADHB, ZNF347, PPT2, TMEM168, PTMS, DZIP3, CBR3, PCDHGC3, NPTN, ACY1, LANCL1, NDC80, RNF34, EXTL2, FN1, GALNT15, LRIG2, ADD3, PCBD2, PRDX3, RNF170,
ASPM, PAAF1, GPX8, GRHPR, C2CD5, DCLRE1B, TCP11L1, CD59, DBNL, PTPN14, TRAPPC11, TMEM128, SGCD, ITGA5, FMO4, HFE, NUP37, PGAP2, COL5A1, HMGCR, RHBDD1, PCDHB6, SH3BGRL, ZNF69, LNPK,
TREX1, PLK1, ATP6AP2, NEU3, HMGN3, CTNND1, ERLIN1, WASHC3, FBN1, TOP2A, ROGDI, STYX, PNPLA4, HMCN1, CEP192, PYGB, PPT1, SIAE, PHEX, FOCAD, SLC25A24, CBR4, MAGEH1, APEX2, LNPEP,
POGLUT3, PAPSS1, CNPY2, GEMIN2, RBM45, KIF15, SLC16A3, PALMD, TXNRD3, FBXL5, MANEA, PTGFRN, TSNAX, ELP3, RNF20, RTL8C, ZNF449, MAN1B1, GDPGP1, DNAJC9, MAD2L1, YWHAB, TCF19, TAF15, S100PBP,
ANP32E, LAMP2, MPRIP, FANCI, AASDHPPT, DOLK, ZNF181, C6orf62, CENPO, IPO9, THBS1, GNB4, NAP1L3, PDCD1LG2, PITRM1, TNS1, ALDH7A1, SMAD9, AKAP11, PKM, TP53, SLC35A5, CKAP2, OR2A7, ZNF827,
SPPL2A, SLC16A1, MELK, B3GLCT, CYB561A3, ANPEP, LPCAT3, INTS9, CDKN3, AASDH, RPL39L, LYRM7, TRAM1L1, AFF3, ATG4C, AEBP1, STT3A, HTATSF1, RWDD2B, TMEM167A, STXBP4, MDFIC, PLIN3, CD320, NHLRC2,
NKTR, TAPBPL, C11orf24, VPS52, CEP41, SMUG1, UGGT2, PGAP4, TCF7L2, KANK1, CMC1, TMEM237, UBR1, SHOC1, RAD51C, NNT, TNS2, POLR2G, VIPAS39, CASP8, SNAPC3, APEH, DNMT1, SEC22C, AIG1,
ANK2, NAV1, ELAC1, SKIC3, RETSAT, CBR1, KIF18A, EFEMP2, KBTBD6, PTEN, RHNO1, SNRNP35, NSF, BTF3L4, CD82, SRI, SC5D, CHAC1, RNASEH2A, SYT12, NEBL, MYH10, EPRS1, MCM5, TMEM254,
CYP20A1, SYNJ2, WWTR1, MAGT1, CCNB1, MEGF8, SIPA1L1, SLC9B2, ASF1A, DYNC2I2, ZNF573, TPX2, SCAMP1, PSMC3IP, CLCN3, ZNF184, TPR, ACTG1, IKBKE, PARPBP, TRMT5, BMPR2, SLC35A1, SLC2A12, TROAP,
POC1A, CEP55, FAT1, ERG28, TRIM59, MBLAC2, KIF11, ETAA1, EHD2, ACTN4, ENPP4, TADA3, NAPEPLD, ABCF3, GLB1, MAP7D3, H4C15, ETFB, NUSAP1, CNPY4, LAMA4, PLBD2, NHLRC3, PIMREG, TMEM267,
BORA, CREB3L2, TMEM14A, WDR54, MOGS, SKA3, CBY3, PALB2, FUCA1, MCM6, INTS3, COL11A1, NCAPG, SLC25A15, TM9SF4, HLTF, SGO1, ITFG1, PSAT1, ZMYM1, NAGK, DIXDC1, PCMTD2, DHFR, MSRB3,
NCAPH, SMC4, COPS7A, NUP188, DCAKD, MDH1, SNAI2, TMEM154, PCDHGC5, DIAPH3, COL6A3, BLM, SDHA, SLC35D4, C1RL, HMGCL, BRI3BP, TPM4, FDPS, FBXO5, PXMP4, PCYT1A, ATRN, NUDCD3, CBY1,
GTSE1, HEATR6, C5orf15, CHID1, PLOD3, FAM114A1, EXOSC2, EXOC1, FUNDC1, GINS1, USP45, NEGR1, IQGAP3, SPECC1L, OGG1, BIVM, BUB1, CCDC34, GPAT4, POLH, PTGS1, SPTLC2, MRPL35, ZNF25, TXNDC17,
RFC2, GPR180, CTSA, RTL8A, APMAP, LRRCC1, GOLIM4, JAG1, MBTPS2, PCNA, HACE1, FANCD2, PRUNE1, SLC25A37, THAP10, CHURC1-FNTB, IMMT, AURKB, ITGA11, GIT2, DPYSL2, KIAA0586, P4HA1, LGMN, TRAPPC1,
PCDHGA2, ITGB1BP1, SLC1A5, SIPA1L2, PCNT, GDF6, ORC3, PYM1, FIBP, P4HA2, IFI35, ALG6, STMP1, ALDH1L2, PARN, C16orf95, TTK, ZDHHC12, ETFBKMT, CARD8, NCBP1, CARS1, GRN, RFC3, PLK4,
UBE3B, HEMK2, BOC, C1S, MAP9, DEPDC1, GYS1, AGA, LRCH3, WDR76, TRUB1, PTPN3, ATP6AP1, NUP155, NCSTN, MKI67, VWA5A, CCNB2, COL14A1, FRMD4B, ZWILCH, SPTAN1, TSPAN4, EXOSC8, ZNF76,
SS18, MYO9A, OIP5, SLC29A1, WDR91, ELP4, POLA1, POLK, GANAB, DDB2, MSH2, MKS1, ZNF572, SPIN3, TMPO, TKFC, UGGT1, PRRC1, PYCARD, BSCL2, XPNPEP1, CDC20, PRR5L, ATF6B, PPOX,
PIGU, KIF20B, AP5S1, TUBA1B, DTYMK, CTSO, WDR7, BIRC2, PRDM8, CDCA7L, PBK, GCNT1, SLX4IP, LOXL3, TIAM1, BCKDHB, KCTD9, POLR1A, KIF23, TMEM43, KNL1, SAMHD1, ITPRIPL2, OAT, SLC25A12,
CLIC4, MPHOSPH6, ACLY, PCNX4, SPAM1, PCSK2, ZNF311, SENP8, ABI3BP, EFR3B, ERC1, S100A13, STEAP3, PTK7, CBX5, PIAS3, CENPF, SMC6, KLHL9, C6orf89, COL5A2, ADAM12, STRA6, CREB3L1, KNTC1,
SMARCAD1, PCOLCE2, ZDHHC13, PIGG, DNAAF10, CDC50A, CHCHD7, CHSY3, C12orf75, SLC44A2, SESN3, ANLN, STAG3, ZNF33A, GINS4, KCTD20, TUBGCP5, ERCC6L, NEO1, TNNT3, RNASEH2B, RIMBP3, PPIL2, GCA, B4GAT1,
C1R, IARS1, BLTP1, ZNF518A, TCTN3, BOLA1, IDE, SEPTIN2, PTPN13, UXS1, L3MBTL2, NREP, FBXO4, TSLIG3A, GPC6, PPIC, PARP2, EME1, FGFBP1, PACS1, GM2A, PIP4P2, DLGAP5, SLFN5, COXFA4L2,
NCAPD3, IFT56, CALM2, ABCC1, DSTN, SPC24, NRM, TAGLN2, CUX1, NDC1, FGF14, SPIN4, NUP43, DECR1, ATG7, ACTR10, RBL1, SPAG5, BRD3, FAM20C, HOXA7, POLR3GL, TTC8, ADAMTS15, RRM2,
TGM2, PHGDH, C1orf216, HEG1, EMC1, PIGC, HRCT1, OSGEPL1, RRM1, NUDT12, SEC22A, IFT52, RBFOX2, CCNF, RAB30, RAD17, TMEM39B, MMAA, PLOD1, XYLT1, SDHAF4, PRSS23, PDK2, HILPDA, EXOC4,
NUF2, POGLUT1, ABCC10, CD99L2, CPZ, TRAM2, TAMM41, COQ5, CHD1L, BRCA1, ADAM9, ZYG11B, ITGB1, EFHC1, ALPK1, ZNF18, PRIM1, PARP1, UBE2T, CENPM, STK38, VPS35L, PABPC4L, ARHGAP1, EID1,
DEPDC1B, COPG1, CALU, FAM234B, FAM234A, SLC25A40, STING1, MEAK7, PGBD1, LRRC15, CLSPN, DENND2B, NCAPG2, C1QTNF6, ZMAT3, LOX, HGSNAT, MYL6, ZNF418, NUCKS1, ITGBL1, CDC7, RFC4, PTTG1, BABAM2,
CD151, EXD2, GLG1, BPHL, ATP2B1, ALAD, FGGY, AGK, FXYD6-FXYD2, MALRD1, RAB33B, DTL, FOXM1, CSTPP1, UBXN2B, CLCC1, PCOLCE, NR1H3, PFKP, CDC45, CXXC5, TMTC3, MCM4, CAV1, MARVELD1,
SETMAR, BRCA2, TRIP13, BRIP1, ATP11C, PEX11B, CRYBG3, C21orf58, PIGK, PM20D1, DHCR7, AP2B1, LOXL2, ARPIN-AP3S2, ALG1, NFIA, MYO1E, ALG10B, TRIQK, ZMIZ1, BIRC5, LUM, FUT8, RMDN1, NUP160,
ANKRD44, SNX14, GOLT1A, ARMCX2, ZNF362, RWDD3, GPAA1, FIRRM, MANSC1, DNAJC16, KIF24, CCNA2, FAM120B, TMEM106B, CKAP2L, LCLAT1, NIPSNAP3A, TUBB6, UBLCP1, CETN3, MAGED1, KAZN, CDCA3, NDE1, STIL,
PIGS, COL6A1, CCDC28B, ATP9B, CDCA5, PRC1, EEF2K, UACA, PCK2, SPC25, H6PD, SPIDR, MAPK10, ZC2HC1A, PIGO, FANCM, NOX1, PRKACB, CDK1, MON2, MSMO1, PIGM, KIF22, STARD13, HIBADH,
FLOT2, PEX3, TRIM68, ZNF589, SSBP3, NCAPD2, CRIP2, ARMC1, SGO2, SERINC3, LRP11, CFH, UBE2C, SUV39H1, DPYD, MAN2B2, SLC35B4, CIP2A, ERBB2, TGFB3, HMMR, APOBEC3F, TTC21B, ARHGAP29, FKTN,
NUCB1, SRGAP2B, MLXIPL, CENPN, LEPROTL1, RPGRIP1L, CCDC88A, TTC5, SKA1, UBA1, CTDSPL, SEMA4F, CALM3, KIF20A, NEDD1, TTC31, RHOBTB1, GTF2H5, DHRS3, FKBP7, KIF2C

Study: GSE151090
